Set: Shigella flexneri_mouse_intestinal tissues_GDS3392_microbe:42
Species: Mus musculus
Database: Enrichr library Microbe Perturbations from GEO
Study: GDS3392
Set type: genes differentially expressed after infection
Resource: http://www.ncbi.nlm.nih.gov/geo/

Up-regulated or higher (361):
Smdt1, Myl6, Cdhr5, Anxa13, Fkbp2, Psme1, Pnp, GM20253, Pdzk1ip1, Uqcrb, Retreg1, Cap1, Hba-a1, Aoc1, Hmgcs2, Nudt4, Mttp, Lgals9, Tomm20, Rnasek, H2-K1, Itprid2, Fos, Plin2, Tm6sf2,
Grn, Nfkbia, Cox6b1, Bsg, Atp5mc2, Rps26, Epcam, Rplp1, Rsad2, Npl, Serpinb6b, Cxcl10, Tmem51, Rpl8, Spint2, Rac1, Ocln, Pfn1, LOC100503721, Atp5mk, Ifi30, Fcgrt, Tgtp1, Yipf1, Serpinb6a,
Ppia, Uap1l1, Atp6v0b, Eif3k, Cd82, Rpl36a, Tmem37, Gm10221, 1200015M12Rik, Ifit3, Ifitm3, Acat1, H3f3a, Ifit2, Ctsa, Gabarap, H2bc13, Rps24, Atraid, Cox6a1, Lyz2, Fuca1, Lamtor4, Hdhd3, Calm1,
Atp5mc3, Chka, Cystm1, Misp, Eef1a1, Gm12508, Lad1, Rplp2, Net1, Ghitm, Abhd1, Plac8, Leap2, Naca, Ggh, Defa24, Abhd17c, Ifngr1, Psmb8, Ndufa13, Tob1, Rtp4, Naga, Bhlhe40, Gpx3,
Spns2, Cox8a, Parp9, Mfge8, Ldha, Ins2, Csnk2b, Chchd2l2, Rpl41, Rcan1, Il1b, Hp1bp3, Rps10, Cltc, Selenow, Mt1, Gstm5, Gnpda1, Ndufb2, Tmed2, Rarres2, Itm2b, Fth1, Lgals3bp, Trav9d-3,
Tmsb4x, Zfp36, Rps9, Tifa, Cln6, St3gal1, Ctnnb1, Ifitm2, Dnajb9, Scpep1, Ifi27l2b, Ftl1, Rps29, Rpl11, Bri3, Cebpa, Neu1, Ccni, Tspan3, Sparc, Areg, Acaa2, 3930401B19Rik, Gsto1, Ifih1,
Ccl20, Ier3, Btg1, H2az2, Fau, Neat1, Oas1a, Prr13, Ost4, Fbp1, Ndufa3, Pdcd4, Atox1, Psmb10, Gm5805, Eif4a2, Klf4, Rps15a, Irf1, Ddit3, Ms4a10, Lamp1, Gip, Sqstm1, Folr1,
Rps20, Elf3, Vkorc1, Ifit1, Ctsb, Gm12481, Tm4sf20, Meltf, Uqcrh, H3f3b, Eef2, Cldn4, Rpl18, Rpl37a, Arhgdia, Spink1, Gnb2, Uqcrc1, Tm9sf2, Gm10269, Cst6, Txn1, Glmp, Pnrc1, Rhoc,
Isg15, Oasl2, Apoc3, Psenen, Galk1, Atp5f1e, Vamp8, Rps14, Dusp6, S100a10, Ins1, Socs3, Rpl4, Ifi44, Eps8l3, Oaz1-ps, Hbb-b1, Rplp0, Ier2, Glb1, LOC630855, Ifrd1, Gm10268, Paqr7, Rela,
Egr1, Atp6v0c, Lgals4, Gm6402, Actg1, Tff3, Efhd2, Plin3, Ndufa7, Fuca2, Ace, Slc7a9, Cstb, H2-T23, Psmb9, Errfi1, Grina, Ereg, H2-D1, Atp5mf, Phlda1, Gm3150, Sat1, Rhpn2, Nts,
Ctsh, Dab2, Mgst3, Ypel5, Pcbp2, Slc3a2, Ndufa6, Cat, Ugt1a10, Crip1, Etfb, Cd36, Arf4, Eif6, Sdf2, Reg4, Bcl3, Cdh1, Gjb2, Rnf186, Tma7, Cox6c, Ctsl, Prdm1, Ctsd,
Ywhaz, Slc46a3, Arl6ip1, Hexa, Ctss, Ddx3x, Trafd1, Ttr, Eif4g2, Mt2, Ccl21a, Rab30, Tmsb10, Usp18, Krt18, Uqcr10, Itm2c, Gabarapl2, Lamtor3, Npc2, Tspan13, Sdcbp, Prap1, Rpl36, Fndc3a,
Hexb, Atp5mc1, Higd2a, LOC100048552, Alas2, Parp14, Guca2b, Rps15, Rhob, Slc51a, Gm13363, Amn, Rps5, Clic1, Oasl1, Lgmn, Cebpb, Trappc2l, Myl9, Gm4076, Ivns1abp, Micos13, Rps16-ps2, Selenop, Tmem229b,
Tcim, Dbi, Lgals2, Plbd1, Ubc, Uqcr11, Slc16a1, AW112010, Col3a1, Bglap2, Tm4sf4, Adamdec1, Tax1bp3, Pdcd6, Eif1, Atp6v0e, Ddx60, Anxa5, Tfec, Capns1, S100a1, Clec2h, Lgals1, Rps11, St3gal4,
1200016E24RIK, Ctsz, Mogat2, St14, Anxa4, B2m, Coxfa4, Rab7, Acp5, H2bc4, Tbrg1

Down-regulated or lower (239):
Rab5if, 1810009J06Rik, Prss3b, Bkgd, Aadac, Abcd3, Abcg5, Acadm, Ace2, Acsl5, Actb, Actr2, Ada, Adh1, Adipor2, Afp, Agr2, Ahsg, Alb, Aldob, Amy2a4, Anpep, Anxa2, Apoa1, Apoa4,
Apob, Apoc2, Aprt, Arcn1, Arpc2, Atp1b1, Atp5f1a, Atp5f1c, Atp5f1d, BC094435, Bhmt, Bud31, Ccl25, Cdr2, Cel, Cela1, Cela2a, Cela3b, Cfi, Chchd10, Chgb, Clca1, Clps, Clrn3, Cmpk1,
Cox7a2, Cpa1, Cpa2, Cpb1, Cps1, Cs, Ctnna1, Ctrb1, Ctrl, Cubn, Cyc1, Cycs, Cyp2c65, Cyp2d26, Cyp3a11, Dgat1, Dmbt1, Dnaja1, Dnajc8, Dstn, Eif4h, Eif5a, Eno1, Eno1b, Eps8l2,
Ero1a, Fabp2, Fam162a, Fbp2, Fdx1, Fga, Fgb, Fgg, Fh1, G6pc1, Gapdh, Gc, Gipc2, Gm10335, Gm12191, Gm13430, Gm16374, Gm16409, Ubb-ps, GM19974, Gm7536, Gm8225, Got2, Gpd2, H19,
Hadhb, Hnrnpab, Hprt1, Hpx, Hsd17b11, Hsp90aa1, Hsp90ab1, Hspa5, Hspd1, Idh1, Idh3b, Igfbp1, Impa1, Kdelr2, Klk1, Krt8, LOC100044627, LOC100504128, LOC100504949, Malat1, Mep1b, Mgst1, Micos10, Mpp1, Mptx1,
Mrfap1, Muc13, Myh14, Nckap1, Ndufa1, Ndufb11, Ndufb8, Ndufs1, Nherf1, Npm1, Nsfl1c, Oat, Oaz1, P4hb, Pabpn1, Papss1, Pdia4, Pdk4, Pebp1, Pgam1, Pgk1, Phb2, Pkm, Plekhb2, Pls1,
Pnliprp1, Ppa1, Ppargc1b, Prdx1, Prss1, Prss2, Prss3, Try5, Psma3, Psmd6, Pzp2, RAB1, Rack1, Rbbp7, Rbp2, Rbp4, Rnase1, Rpl10, Rpl13a, Rpl15, Rpl17-ps10, Rpl21, Rpl23, Rpl23a, Rpl26,
Rpl31-ps12, Rpl39, Rpl5, Rpl7, Rps17, Rps2, Rps21, Rps25, Rps27a, Rps28, Rps3a1, Rps4x, Rps6-ps4, Rps7, Rps8, Rpsa, Sar1b, Scin, Sec23b, Sephs2, Serpina1a, Serpina1c, Serpini2, Setd3, Sgk1,
Slc16a6, Slc25a3, Slc25a5, Slc2a2, Slc3a1, Slc40a1, Snrnp27, Snx3, Sod1, Sprr2a1, Srsf5, Stard7, Sucla2, Sult1b1, Sycn, Tcl1b3, Tcp1, Tfg, Timm23, Tmem45b, Tomm5, Tpd52, Tpm4, Tpt1, Trf,
Tuba1b, Ubac1, Ugt2b34, Uqcrc2, Uqcrfs1, Vcp, Vdac1, Vdac2, Vil1, Vps4b, Xist, Ywhab, Reg1, Zg16
